Gene list: CB-68-SP90_10uM
Species: Homo sapiens
Database: Harmonizome dataset NIBR DRUG-seq U2OS MoA Box Gene Expression Profiles
Description: Dose=10uM, Omapatrilat, Angiotensin-I Converting Enzyme (ACE) Inhibitors;Neprilysin (Enkephalinase, Neutral Endopeptidase, NEP) Inhibitors targeting ACE, MME (Novartis, 656629)
Link: https://pubchem.ncbi.nlm.nih.gov/compound/656629
Set type: drug perturbation
Association: gene-drug perturbation associations by differential expression of gene following drug perturbation
Measurement: gene expression by RNA-seq

Increased expression (3):
PPDPF TNNT1 RACK1
